Set: Ogt Knockout S2Vp10 Cells GSE114472 1
Species: Homo sapiens
Database: Enrichr library RNAseq Automatic GEO Signatures Human
Study: GSE114472
Set type: genes differentially expressed between conditions of a GEO RNA-seq study

Up-regulated or higher (250):
DST, GAB2, SDC3, SNTA1, FBXO32, KMT5A, GRID1, KIF13A, MAP3K12, TRPC1, ZNF791, NDRG2, HNRNPA0, PPP2R2B, LIX1L, LCORL, EGR1, GNL1, FGD1, TUBB2B, ATP11C, MEF2A, CNIH4, CAMK2G, NONO,
MXI1, CNN3, CPLANE1, MYC, TMEM94, NINJ1, RASA4, ANKRD1, SELENBP1, EVL, SYDE1, PLEKHO1, NREP, MAZ, SIAE, C1orf21, TSPAN9, IRF2BP2, SH3PXD2B, TTLL7, FNBP4, ST3GAL2, LTBP1, PFDN5, SPRY2,
ITSN1, ANTXR1, PGM2L1, FNDC3A, AC012314.2, JADE1, SLC4A4, CARM1, KDM3A, ABCA3, NME2, HK1, EEF1G, MAPKBP1, DUSP1, PDGFB, ZMYM2, BCL6, FOXN3, CALD1, CPEB2, SOS2, FOSB, DNMT3A, SIDT2,
PRPSAP1, SAMTOR, STAT5A, VEZF1, MSN, PPM1B, SMO, TLE3, SEPTIN6, PMM1, ATP5MC2, MEGF8, RNF182, PTPRS, HSPA2, ARRDC3, JUND, NBEA, RBM38, FOS, ST3GAL3, EEF1B2, ZSCAN21, GALK1, TMOD2,
RP11-641D5.1, ADAMTS6, PDE7A, SSBP3, FZD2, SYNE3, TRIM44, ZNF354B, KATNBL1, ZFTA, AKT3, MTA1, FRMD4B, PABPC1, DUSP16, APCDD1, INSIG1, MIF, ABHD12, SYTL5, LIMD2, UBE2Q2, CNTNAP1, RNF19A, DSTYK,
RAB30, CRIM1, ATP5PD, CSNK2A2, TFDP2, PNRC1, RPL36AL, WSB1, AC012314.4, PLOD2, AC012314.6, RPL32, LOXL2, MAP3K3, TP53INP1, MAP1B, PLCE1, BHLHE40, WIPF1, ING1, USP30, NMT2, AC012314.5, LNPK, RPL24,
TMEM120A, TLN2, IL32, RILPL1, CREB5, RPS27A, CAVIN2, RETREG1, BTN3A2, TEAD2, TTBK2, FLNC, CPNE2, RASA2, SGK1, UBB, GPC1, FSD1L, SHISA4, RPL27A, SEPTIN8, DENND5A, TUT4, TANC1, MPND,
NFYB, DVL2, CCN2, RPL15, MRPL13, CYTH3, DUSP6, ARHGEF40, NUAK1, CHD6, AC012314.1, SESTD1, ATXN1, ZBTB20, ALDOC, AL513412.1, HOXB13, INPP5E, LSM14B, RPL8, AC012314.3, FAM171A1, GRAMD1B, RACK1, DPYSL3,
IL1R1, COL6A3, LRIG1, KIF3C, EDN1, ETS2, PHF10, SBF1, PPFIBP2, DZIP1L, DOCK4, EMP3, ITM2C, IRX3, TUBA1A, MAP4K2, KANSL3, KREMEN1, DNM1P47, UBALD2, CYFIP2, NPEPL1, PCED1A, TRIO, ARID5B,
SAMD4A, ZEB1, OSBPL6, ARHGEF10L, DIXDC1, MYLK, NENF, NXN, NINL, LMO4, ZC3H7B, FRMD4A, FLOT1, POGLUT2, COL7A1, ZCCHC24, PLPP1, SPRED1, ABCA2, MAN1A1, CAMK1D, BNIP3L, ZNF250, LRP1, ANXA6

Down-regulated or lower (250):
AASDHPPT, ABHD11, ABHD17C, ABHD5, ACAA1, ACSL5, ADAP1, ANGEL2, ANKRD22, ANO1, AP1M2, AP2B1, ARAP2, ARCN1, ARHGEF4, ARL14, ARL4C, ASNSD1, ATG5, ATP2C2, ATP6V1A, BPNT2, C1orf116, C1orf74, CALB2,
CAPN8, CAV2, CDC123, CDC42BPG, CDC50A, CDIN1, CDK5RAP1, CDS1, CGN, CH507-9B2.5, CHMP2B, CHMP3, CIAO1, CKMT1A, CLXN, CMPK1, CMTM4, CORO1B, CYB5R4, DAPP1, DCAF13, DDX47, DHRS9, DHX38, DIO3,
DMKN, DNAJB11, DNAJC10, DOCK8, DOLPP1, DPP3, DUSP14, EDEM3, EDRF1, EIF2B1, ELOVL1, ENPP5, EPHA1, EPN3, EPPK1, EPS8L2, ERMP1, ERVMER34-1, ESRP2, EZR, F5, FAF2, FAM110C, FAM86EP, FBXO22,
FHIP1A, FLII, FOXJ1, FOXQ1, FRK, FRRS1, FSD2, G0S2, GAK, GALE, GALNT3, GCOM1, GDAP2, GFPT1, GJB1, GJB4, GOLGA1, GOLT1B, GOSR2, GPR35, GRK3, GSS, HMGCR, HMOX2, HOOK2,
INTS14, INTS7, IPPK, IQANK1, IRF6, ITGAE, JUP, KRT8, LACTB2, LAD1, LAMB3, LAMC2, LAMP1, LAT2, LRRC1, LRRC8B, MACC1, MAIP1, MAP7, MAPK13, MAST4, MDFI, MED10, MEST, METTL3,
MIA2, MICAL2, MKKS, MLX, MOB3B, MOCS2, MPP7, MPZL2, MROH1, MT-ND6, MTCP1, MTHFS, MYH14, MYO1D, MYO5B, MYO6, MYORG, MYZAP, NCKAP5, NEK7, NFKBIB, NFXL1, NTSR1, OCLN, OSBPL3,
OSTF1, OVCA2, PAK1, PCGF2, PCYT1A, PDCD11, PFKFB2, PHACTR3, PIK3CB, PKIB, PKP2, PLPP3, POLR3D, PPL, PPTC7, PRDM10, PRDM2, PRICKLE1, PRKCH, PSMD5, PTBP3, PTCD2, PTGS1, PTK2B, PTK6,
RAB11FIP4, RAB25, RAB3IP, RAB8A, RCHY1, RFK, RNF43, RPUSD1, RYK, SACK1F, SBDSP1, SCYL2, SDR16C5, SEC61A1, SEL1L3, SELENOI, SERPINB8, SIRT7, SKAP2, SLC16A1, SLC25A14, SLC25A24, SLC25A25, SLC30A7, SLC33A1,
SLC35A2, SLC35F5, SLC39A1, SLC39A4, SLC52A3, SLC71A2, SMPDL3B, SNRK, SNX9, SPATA6L, SPIRE2, SPNS2, SRP68, SS18, SYT14, TAB3, TBC1D2, TBL3, TC2N, TENT5A, TFCP2L1, THBD, TMC6, TMEM106B, TMEM156,
TMEM184A, TMEM260, TMEM62, TMEM87B, TMEM9B, TMX2, TRAPPC6B, TRMT13, TSGA10, TSPAN12, TTC13, TUT1, TWF1, TXNL4B, UBE3D, UBE4A, UFM1, UNC13B, UVSSA, VPS13A, WNT7A, WSCD1, YKT6, ZNF35, ZNF787
